Organism: Homo sapiens
Source: Harmonizome dataset GEO Signatures of Differentially Expressed Genes for Viral Infections
Set type: virus perturbation
Association: gene-virus associations by differential expression of gene following viral infection
Measurement: gene expression by microarray

Increased expression (300):
GMNN, SLC39A1, SAA1, YWHAG, PAPOLA, CACYBP, CYP7B1, PDCD10, ERG28, TOR1AIP2, SEC22B, BCL2L13, NAA25, ZDHHC6, TNFAIP6, DNAJC3, CCNYL1, MLKL, ELOA, MED24, HBEGF, SYT12, RNF149, USP37, SZRD1,
SCARB2, TMED10, P2RY13, MRRF, ADAM17, LITAF, SLAMF9, TPD52, RAB20, DET1, NMRAL1, GTF2F1, CCL2, GPR107, PSMA5, PCNA, IER5L, FADS2, C6orf120, CFB, TIFA, SAP30, SSNA1, FCGR1A, SNRNP35,
ARL8B, PSEN1, ANXA1, POLR1H, ERAP1, SOD2, N4BP1, KARS1, LTO1, SGPL1, PSMA7, RHOD, DNAJB11, SLC29A3, RAB8B, BDP1, SYNGR4, LRRC25, HGS, GPN2, SLC35B1, LASP1, C10orf88, OSTC, TRAPPC5,
VAPA, FAM167A, SIGLEC1, G3BP2, ACP2, WDR55, SMG7, RAD23B, TSPAN5, PSMA2, RAB7B, ABHD2, GPR160, CYSLTR1, SPAST, NUP62, LAP3, LARP1, NOCT, ATL2, ITGB1BP1, MTHFD2, CALR, CREM, PSMD12,
SNX18, ECE2, MOGS, ASCC3, IRF7, PPME1, RABIF, GTF2E2, PRIM2, EPSTI1, TRIB1, PNPT1, ARL4C, CA13, NAIP, USP4, DCP2, PPM1H, JPT1, NAA20, BATF, RAB8A, RPL36AL, CCL13, SEC61G,
UBE2V1, C3orf38, ASH2L, CRLF2, PITPNA, TMEM38B, ERI1, CRELD2, BST1, SNRPA1, LGALS3BP, CTPS1, DDX24, DCK, ERLIN2, DESI2, SEC61A1, PSMC6, NT5C, SDHD, HMOX1, PRPS1, MED19, RNASET2, TYMS,
VWA5A, MS4A6A, HDGF, ARPC5L, CD68, FKBP2, ALG8, HK1, UBFD1, PTGR1, SDC3, SEC11A, RNF19B, RGS16, TMEM171, WASHC5, ISG15, APIP, PSMD11, KRTCAP2, RBM19, CASP7, MORF4L2, TRAF3, CXCL16,
RAB10, TUBB2A, SPCS2, ARSI, SIRPA, ALPL, CSF2RB, GADD45G, GMPPB, DAPP1, USP12, COA5, HMOX2, SERP1, AIF1, UBE4B, SSH1, CYTH4, CLEC4D, UBE2D3, PSMD14, VAMP3, GDF15, IFITM3, ST3GAL1,
PSMD7, SLC16A6, PYCR3, MS4A8, SDF2L1, SPTLC2, PPP1R11, COX18, APOBEC3B, DCAKD, AEN, XAF1, LAT2, DIAPH3, MTPN, PLOD1, CH25H, ERGIC2, ATG12, C21orf91, PIGN, HSP90AA1, MRPS7, NMT1, LEPROTL1,
POLR1C, SAR1A, SUSD6, TMEM219, CHAC2, CIB1, GTF3C4, PELP1, CPSF2, MPEG1, RHEB, POLD3, ZNHIT1, ST13, NCOA3, TIMELESS, CHIT1, TMEM183A, TMEM68, PSMB2, ARL6IP6, TRAM1, PAFAH1B2, SLC11A1, HTT,
MAD2L2, RTP4, FAM111A, HLA-E, CSE1L, LGALS9B, TGFBI, ARC, HAT1, DYNLT2B, C1R, STIP1, C19orf53, COX19, PRMT2IP, PLOD3, MEAF6, MITD1, SSX2IP, IFITM2, LBP, MS4A7, ASNS, C1orf174, CDT1,
CSTA, NECTIN2, GPR35, PSMA1, THOC6, ZNF593, STING1, TGIF1, CSTB, DHX58, BLOC1S4, NECAP2, PGK1, CTSD, CYB5R4, GID8, SOCS3, LPCAT2, TGFBR1, TNFAIP2, SLC23A3, NEK6, PLA2G15, PIWIL4, C1orf116

Decreased expression (300):
BCOR, LPIN1, BRWD1, MYH7, FMO2, GZF1, NDUFA1, NIPBL, VEZF1, RPL22, PRKDC, LIMS2, AHNAK, ZMYM5, UBN2, FBXO9, PHF3, PEPD, ATG13, ZNF148, FAM89A, TM7SF3, IGSF10, ZZZ3, CCNI,
KAZALD1, KCTD18, DIDO1, CRBN, CLASP2, PARD3, PEX11B, TRIM39, TIAL1, SLC5A6, DDX6, ATP5F1A, RAMAC, WAC, SALL2, CARNS1, RAPGEF6, NOL7, PCCA, ZNF318, GNL3L, MSL1, AP4S1, PCBD1, SUCLG2,
TPK1, MMUT, RCCD1, STARD10, MCF2L, ACADM, DNAJC19, PTPRB, CETN2, ZFYVE27, CARD6, XPNPEP2, MTSS1, NOTCH3, MTM1, MAT2B, NEK9, ANGEL2, DAB2IP, SLC17A5, MED25, EPM2AIP1, RMND5A, FAM114A2, RHOQ,
TMCO6, NIN, ZFYVE21, RAB14, TNS2, NBEA, PRUNE1, MANBA, MXI1, PRNP, SPPL3, TOM1L2, MFAP1, PGRMC2, SLC35A5, CTDSPL, OXCT1, PTEN, CCDC92, NUDT7, BAZ2B, THRA, GPATCH8, SPOP, DCAF8,
TMEM64, C5orf34, INPP4B, CWF19L2, XPR1, DAAM2, NIPAL1, DHRS7, HSD17B4, ZNF322, RB1CC1, EBF1, STAG2, MCCC1, KDSR, ZNF329, SLC25A3, IDH3B, ASAP1, SVIP, SLC22A17, ZBTB43, RXRA, RSAD1, BRD1,
ECM2, CHD3, UQCRHL, NXPE4, REV3L, FBXO10, RPS6KC1, ZNF426, CDC42EP1, DHX16, MSI2, UBE2I, MAPK8IP1, DAPK2, TNRC6A, FAM76A, TERF2IP, DENND2A, SLC49A4, MRPL24, MYO10, THNSL2, BAZ2A, OSBPL5, STAT6,
LDAF1, SUB1, PRPF6, ZNF280D, BPTF, STK16, UBXN6, FHIP2A, ING4, TRIM2, KLC4, EEIG1, MLLT3, CAB39L, ANKRA2, BDH2, PGRMC1, RGS2, WDR35, LIN52, SCAPER, NUDT11, SLC22A5, FMC1, PIAS1,
ANKZF1, CTNNB1, ACYP1, PI4KA, PCNP, ERLEC1, GMCL1, BAG4, SESN1, KLHL21, DDRGK1, ABCF3, WDR13, ZER1, COBL, PACRG, DEPTOR, PIK3R1, LZTR1, CHD2, SIRT1, DCAF4, EPS15, ATRAID, SF3B2,
RAB6A, C8orf82, USE1, RAB18, VPS13A, DDAH2, GID4, KRT79, ASH1L, RNF145, ZNF519, ANKRD12, SAP130, NHLRC1, KANK2, ANK3, BAIAP2L1, PHIP, AKTIP, CYTL1, ZKSCAN1, PROSER1, ARHGEF2, VDR, MAN2A2,
CNBP, STEEP1, TBC1D22A, CYLD, STX17, GPR155, MRPL14, MFHAS1, ZNF706, CUL9, ADCK5, WDR6, MERTK, PIR, RSPH3, NDUFB8, DTD1, C8orf33, POLI, REPIN1, CFL2, HNRNPR, MTCH1, PIGP, SLC25A33,
RUSC2, ARID4A, RPS6KB1, YLPM1, DDHD2, TP53BP2, TUSC2, MME, JAM3, EMSY, CDC40, ZNRF3, B3GALNT2, CCDC85A, HLF, CDC37L1, KDR, MTO1, RNF207, IFFO1, CPM, NUDT3, NDST1, SPG11, CEP70,
PCNX1, ERBIN, RAB30, ETS2, C19orf44, PRICKLE2, CELF2, TP53INP1, METTL25B, ZNF638, SLC35F3, SNX13, BNIP3L, RPL7, NRP1, SHARPIN, TTC23, SVIL, RNF8, NDRG2, NDFIP1, SIRT5, ACY3, BKGD, FYCO1

Gene list: SARS-CoV MA15_Day4-C57BL6_None_GSE51386
Study: GSE51386
Link: http://www.ncbi.nlm.nih.gov/geo/query/acc.cgi?acc=GSE51386
